# S6K2 Target Mapki-Resistant Nras-Mutant GSE127916 1

Organism: Homo sapiens
Source: Enrichr library RNAseq Automatic GEO Signatures Human
Set type: genes differentially expressed between conditions of a GEO RNA-seq study

Up-regulated or higher (250):
CPEB3, IFT80, ZNF436, MLF1, BDH2, LARP7, ENTPD4, GALNT1, ACP6, ZC3H15, ANGPT2, CLCN3, SOCS5, SPARC, TMED5, BET1, CERT1, TSNAX, RBAK, PCDH9, PDCD4, CCSER2, GOLT1B, ZNF224, SRP19,
SECISBP2, GABARAPL1, IRAK2, UQCRB, BLOC1S2, MAP9, SYTL2, FNDC3A, PPP2R1B, RPS27A, SEMA3A, DNAJB14, NR2C1, HEY1, TMEM267, STK38L, CCDC25, PLAG1, ZNF480, TARS3, SC5D, SLC46A3, RIOK2, ECHDC1, YPEL5,
SLC14A1, CRBN, TRIQK, VTA1, FBXO32, RNF170, ASPH, C8orf44, PAPPA, SRP14, CCNL2, TOMM7, USP53, NALF1, SPP1, BBIP1, NSA2, SEC63, HMBOX1, PPIP5K2, DAAM1, NFATC2, EIF2A, PSMA4, SLC15A4,
MAF, DICER1, AHI1, USP15, ERGIC2, OXR1, CHM, TRMT10C, RELCH, SUB1, RPL7, SAMD8, LTB4R, RTRAF, ZBTB37, COL11A1, DCAF13, SLC17A5, FKBP3, TMTC3, DENND5B, SYF2, SEMA5A, USP16, GPCPD1,
ARHGAP12, IL32, BRWD1, OSTM1, HIGD1A, ZNF271P, NBEAL1, SLC9A7, EIF3E, NECTIN3, IL6ST, ODR4, TAX1BP1, TMEM167A, YIPF6, TMEM65, CDC37L1, MAGED4, AIMP1, COMMD8, TXNL1, TCEAL1, KLHL24, RRM2B, RAB30,
SERP1, DCAF6, TEX11, GUCY1A1, FBXW7, DTNA, LMBR1L, JARID2, ZFAND5, LIMS1, CFAP263, MAP3K2, PRPF40A, ARL5B, PDCD10, MAN2A1, MICU3, SNRPB2, DCTN4, GCLC, CD99P1, SIKE1, SOX4, FREM1, ATP9A,
HMGA2, MMP2, LRRC57, TAF13, AC145212.1, SEM1, TSC22D3, SUGT1, HOMER1, CCDC181, CCPG1, TMEM156, DYNLT3, TCEAL9, AMIGO2, ZNF267, ZNF280D, ABCC9, PRKAB2, DNAJC10, WSB1, ETV1, NAMPT, UBN2, GNG11,
PGM2L1, NEMF, PAIP2, MAML3, MAP1LC3B, ADAM12, TRIAP1, MTRNR2L11, TEX9, WWP1, VPS33A, TCEAL8, PWWP3B, RNF13, POMP, DNAAF9, SMIM14, SPCS3, HRH1, PSMC6, CREBL2, DCUN1D1, CARD16, CIRSR, HSPA4L,
CTHRC1, MCTP1, ZDHHC2, TMEM161B, LYPD1, ZCCHC9, DYNC2H1, SYNGR2, TRPM7, GPHRB, TTC19, SCFD1, NDUFA5, ZBTB41, COX16, HNMT, CNIH3, TOMM20, ZNF37A, CETN3, ZNG1E, IFT57, CALCRL, VEZT, PRKG1,
AP1S2, PPP4R2, ATP5F1E, IMPACT, SLFN5, MINDY2, PTHLH, RNF217, FRG1HP, ARL1, MRS2, MED12L, TIMMDC1, FAM199X, OSGIN2, ZNF791, KRIT1, CETN2, RHOQ, IL1A, CHORDC1, EPM2AIP1, TP53INP1, PALMD, ABCC5

Down-regulated or lower (250):
AAAS, AAK1, AC010970.2, ACTN4, ACYP1, ADRB2, AK4, ANP32B, APOBEC3B, ARHGDIB, ARHGEF39, ASF1B, ATRIP, AURKA, AURKB, BIRC5, BLM, BUB1, C9orf40, CACNG4, CAD, CASC3, CAVIN2, CBL, CBX6,
CCAR2, CCM2, CCNB1, CCNB2, CCND1, CCNF, CDC25B, CDC25C, CDC45, CDCA2, CDCA3, CDCA5, CDCA8, CDHR2, CENPA, CENPH, CENPW, CEP85, CHAF1B, CHAMP1, CHEK1, CIT, CKS1B, CLMN, CLUL1,
CPSF7, CRYBG1, CTSW, DCAF7, DCLRE1B, DDB2, DDX39A, DHFR, DHRS11, DIAPH1, DIAPH3, DNMT1, DSTNP2, DTL, DTYMK, E2F8, ELF4, EMC9, EMP2, ENO1, ERLIN1, ERN2, ESPL1, EXOSC2, EXTL3,
EZR, FANCD2, FBF1, FN3KRP, FNBP1, FOXM1, FSCN3, GFOD3P, GHR, GINS1, GINS4, GJC1, GOT2, GPRC5C, GSTO2, H2AX, H2BC18, HACD2, HASPIN, HCFC1, HIP1, HIRIP3, HJURP, HMGN2, HMX2,
HNRNPA2B1, HNRNPD, IDH2, IGSF3, ILF3, INCENP, IQANK1, IQGAP3, ITFG2, JADE1, KIF11, KIF20A, KIF2C, KIFC1, KPNA2, LDHA, LMNB1, LMNB2, LRRC15, MACROH2A1, MAOA, MAP3K3, MCM2, MCM3, MCM6,
MCM7, MDC1, MELK, MFSD12, MICAL3, MND1, MTCL2, MTFR2, MTHFD1, MYBL2, MYO19, NAV1, NAV2, NCAPD2, NCAPG2, NCAPH, NCOA6, NDST1, NEK2, NEURL1B, NRM, NSD2, NUP188, NUP93, OAS3,
ODF2, OGG1, OIP5, ORC1, PABIR2, PAQR4, PARP1, PHF19, PHF7, PIMREG, PKM, PKMYT1, PLK1, POC1A, PRC1, PRDM8, PRELID1, PRIM2, PROSER2, PRPF8, PRR11, PSRC1, PTTG1, QSOX2, RAB15,
RACGAP1, RAD51, RASGRP4, RCC1, RCCD1, RDH5, RFWD3, RHNO1, RP11-619A10.1, RP11-722G7.1, RPL12P38, RPL39L, RRM2, RRP36, RUSC1, RUSC2, S100A2, SACK1D, SAE1, SAPCD2, SDC4, SEPHS1, SF3B4, SHMT1, SLC1A5,
SLC29A1, SLC37A4, SLC43A3, SLC44A2, SMC1A, SNRPA, SNRPB, SPAG5, SPC24, SRSF4, SSRP1, STRN4, SYNE3, TACC3, TBCD, TCOF1, TDP1, TEDC1, TEDC2, TENT4A, TICRR, TIMELESS, TIPE1, TK1, TMPO,
TMSB15A, TNFRSF1B, TOP2A, TOP3A, TP73, TPX2, TRIM11, TRIM7, TROAP, TTF2, TUBA1B, TUBA1C, TUBB4B, TYMS, UBALD2, UBE2S, UBR7, UGT8, UTP4, WBP11, WDR76, ZBTB46, ZIC2, ZNF672, ZWINT

Study: GSE127916
